# Ox40 Double-Negative Dependently Conversion GSE107908 1

Organism: Mus musculus
Source: Enrichr library RNAseq Automatic GEO Signatures Mouse
Set type: genes differentially expressed between conditions of a GEO RNA-seq study

Up-regulated or higher (250):
Ferry3 Rbm12b1 Lrrc39 Zbtb18 Gm26920 Tmem181b-ps Zbtb37 Gm42715 Lpcat2 Zfp58 Gm18782 Nol3 Cbfa2t3 Pisd-ps1 Ccnd1 GM21967 Irgm2 Dynlt1b Fndc7 Gm10288 Qrfp Spin2c Pdlim1 Trav11d I0C0044D17Rik
Ulbp1 Ly6c2 Usp18 Gm10033 Epb42 Tmem154 Tmsb15b2 Tuba8 Gramd2b Ppic Cpne8 Nefh Dynlt1-ps1 Ank1 Cd2ap Slc2a4rg-ps Zbtb14 Zdhhc2 Rbm4b Zfp871 Gm45062 Kif23 Abhd18 Lpar6 Cdh1
Gm11249 Abcb1b Plch1 Tasor Ceacam-ps1 Chd9 Tnfsf4 Ccdc38 Tmem267 Acvr2a Ppp2r2c Il18r1 Scml4 Ms4a6b Nbea Serpini1 Sdf4 Ltbp1 Kdm4d Rexo5 Rad51ap1 Cdk5rap1 Bcl2l1 Cenpf Rps3a2
Pstk Dse Slc25a27 Gm2223 Camk2b Ms4a4a 1110002E22Rik Qpct Gvin3 Zfp708 BC094916 Zscan18 Miga1 Cep97 Lypd6b Scai Lyz2 Spata22 Wdfy1 Gm7664 Fbxw7 Kif11 Zfp369 Tcte2 Mlkl
Gcm2 Zfp991 Itgb2l Itga1 Pfpl Farp1 Ptcra Rer1 2510009E07Rik Slc6a18 Gm12254 Lax1 Afmid Crebrf Triqk Dntt Ska2 Vwa7 Oplah Ppp1r26 GM20388 Scel GM28038 Me3 Sidt1
Stx19 Gata4 Pate2 Gm44212 Cd59a AC149090.1 Nlrp1b Itgb1 Dnhd1 Mmp12 Pisd-ps2 Zfp882 Zmym6 Ly75 Ncam2 Rragb Bhlhe41 Cdk2ap1rt Gm14403 Got2-ps1 Gbp7 Exoc3l2 Gm10778 Cxcl15 Farp2
Gvin-ps6 Trbv3 Cd2 Ebf3 Srp54a RP23-385G14.1 Cnbd2 Gm28438 Nfasc Klhl24 Anxa11 Samd3 Polk Trgv6 Plcd3 Trbv12-1 Tmem181a Ifnar1 Crlf3 Mlh3 Cd300lf 1700048O20Rik GM43337 Zbtb26 Far2
Gkap1 Rpl17-ps5 Zfp960 Calhm6 Gm12161 Vezf1 Gm2026 S100a4 Ccdc121 Liph Degs2 Gm12573 Rhox8 Gm12503 Cpne7 Gm15501 Mgat4c Zfp938 Mettl14 Exoc3l Sesn3 Il10rb Gm4724 Tnfsf8 Aspm
Cd101 Parp11 Gm28041 1810010H24Rik Dynlt1c A430033K04Rik Pisd C1qtnf12 Vwa5a Hdgfl3 Mib2 Ikzf2 2700099C18Rik Tbl1xr1 Clca3a1 Mis18bp1 Adcy5 Atad5 Pcolce Atp5mc2 P2ry4 Gm8797 Tulp4 Zbed6 Lmbr1
Gbp3 Rmi1 Nln Ermard Asb18 Acrbp Nup37 Cxcr3 Fsd1l Itgb1bp2 Dynlt2a2 Mndal Kpna2 Cd160 Pcmtd2 Trav14d-3-dv8 Cemip2 Lrrn4 Prc1 Sorcs1 H2ac10 Haao Sike1 Gne Tbx2

Down-regulated or lower (248):
H3c14, Gm16867, Pxdc1, Junb, Il22, St3gal5, Chst11, Hdac7, Camta1, Ahcy, Dusp10, Epas1, Capg, Hmga1, Tprg1l, Fbxo27, Lilrb4b, Ifng, Tmem151b, Oit3, Ier3, Nlrp6, H2-DMb1, Tnfsf10, Atf5,
Sema6b, Ttc36, Stard10, Pik3r2, Ldlrap1, Entpd4b, Castor2, Galntl6, Nhlrc1, Fscn2, Frat1, Jph4, Timm17b, Gm26558, Matn2, Gm45208, Batf3, Rcor2, Vax2, Tnfrsf12a, Apol7c, Gm9385, C2, Cass4, Espnl,
Cyp1b1, Gm19680, Tmem254, Frmd6, Il17a, Pim3, Sh3pxd2b, Arhgef16, Abcg1, Gcnt7, Strip1, Gadd45a, Tdg-ps2, Dusp5, Adra2a, Rasl11a, Bst1, Styx, Ankrd23, Entpd4, Gm18752, P2rx1, Tafa3, Hip1, Rnf223,
Clip2, Zc3h12a, Erdr1x, Atf6, Rell1, RP23-108H19.3, Asah2, Capn11, Gm4956, Iqsec2, Il1r2, Vipr1, Itih5, Cystm1, Etnk2, Gm5559, Myo1c, Arhgef25, Plxna3, Slc41a2, Ctsk, Lpar4, Akap12, Dnaaf2, Mxd1,
Vat1, Itga3, Pet117, Myo16, Gm4779, Sec24d, Mgat2, Muc1, Sh3tc1, Cd38, Tor2a, Gm12366, Ncor2, Cnn3, Frem2, Papss1, Ube2j2, Ret, Fam209, Ramp2, Il10, Pla2g4e, Arnt2, Dmwd, Slc68a1,
Ptpn5, Epha2, Eef1akmt3, Extl1, Ttll11, Me1, Fam221b, Gale, Hc, Bri3, Gm10284, Amd-ps3, Lamc1, Krtap28-13, Slc25a39, Gm17709, Moxd1, Rrbp1, Igf2bp3, Gm9104, Cxcl2, Loxl2, Lrmda, Gpr153, Egr2,
Vcp-rs, Gm15542, Plppr3, Zfp354c, Map7, Dipk1b, Arl2, Ccno, Pik3c2b, Hbegf, Gm15446, Shb, AI854703, Gm21451, Rps27a-ps3, Prelid3a, H2bc23, ADSS, Nr4a1, H4c17, Mvd, Col4a4, Pgm1, Gcsam, Gm44984,
Orai1, Ahcyl, Egr3, Adgrl3, Trpm6, Clmb, RP23-325D10.3, Tpm3-rs7, Syngap1, C8a, Gm11662, Mup-ps24, Chrm4, Glcci1, 1810049J17Rik, H2ac18, Lilrb4a, Ehd1, Basp1, mt-Nd3, GM10800, Furin, Rhob, Bcl3, Gm20458,
Ctla4, AA986860, Eif4ebp3, Hormad2, Rpsa-ps10, Kif13a, Xlr3a, Tmem184b, Sdf2l1, Rgs1, Nectin2, Esyt3, Slc48a1, Olfml3, Hrh2, Nckap5l, Mid1, Ifi208, Ppt2, Vwa1, Kcna4, Trp53i11, Tnfrsf8, C4b, Ier2,
Arhgef12, Retsat, Mfsd2a, Rflna, Plxnb1, Ppp2r5b, Flrt2, Speer1d, Gm13292, Rgs2, Sh2b2, Aldh2, Smim10l2a, Rhbdf2, Art2b, Cemip, Egr1, Myh10, Gcat, Casp4, Cltb, Cysltr2, Gm6505

Study: GSE107908
